# NFYA SIRNA HCT116 HUMAN GSE56788 RNASEQ UP

Organism: Homo sapiens
Source: ChEA3 benchmark signatures
Content: genes that go up after a single transcription factor is knocked out, knocked down or overexpressed (GEO study)

Genes (399):
NFYC, EIF3CL, ADAR, MYL6, RNF10, PTBP1, AP2A1, ATG12, MAPRE1, ARF4, PSMF1, GANAB, TRAM1, MT-ND3, RPL15, CHPF, CYC1, LAMP1, KIF3B, GSPT1, CDK4, ARF1, MYH9, GIPC1, CD81,
TMSB10, HNRNPUL2-BSCL2, PFKP, CDKN1A, TPD52L2, RPL28, TAF9, RPN2, INTS1, MYBL2, PRKDC, XRCC5, ELAC2, GRN, PYCR1, PPP1CC, NCAPD2, KDELR2, PRPF8, SSU72, FAU, H1-0, PARP1, SLC16A3, TOMM40,
UBB, HOMER2, POLDIP3, POLR2A, KLHL21, HEXB, ARHGDIA, EEF1G, AP3S1, PLIN3, POLR2E, PCBP1, BZW1, MLF2, COPZ1, RAB5C, OLA1, SLC35A4, SLC25A39, CALM3, HSP90AB1, PRDX3, FEN1, UBE2D3, HUWE1,
S100A9, UBP1, EIF3E, UBR4, SF3B6, PTP4A2, IMPDH2, CLTC, TRIB1, SF3B4, XPO4, IQGAP1, MORF4L1, ANKRD52, TLN1, EIF3F, PPP2R1A, MLXIP, NOMO1, RPS9, YBX3, YWHAQ, AARS1, GOT2, HDGF,
UNC45A, UBE2Z, CD164, DDX24, PTP4A1, BSG, MAGEB2, CCNI, SEPHS2, RPL18, LDLR, NUP160, VDAC1, YBX1, PCBP2, SERPINH1, TUBA1C, UBC, SLC7A5, PLOD1, STAT3, HOOK2, UBQLN1, EIF4A3, SERF2,
TMED2, TXNRD1, PGK1, TUFM, MKNK2, HIF1AN, BOP1, PALLD, SUPT5H, KDM1A, LSM4, DNMT1, SGPL1, FKBP4, ZYX, FSCN1, AHCY, NCS1, SMC1A, SKP1, SUPT6H, PRKACB, SNRNP70, MAP1LC3B, DDX5,
MARCKSL1, TK1, KPNA4, PRDX2, SLC25A21, POM121C, FAM53C, RCC2, WBP2, ATAD2, SSR3, UBA52, TRIP12, MCM7, CSDE1, SF3B2, NUP205, ATP6V0C, LRP3, PEG10, RNF40, POMZP3, CTR9, SURF4, HSPA1B,
ITGB1, FARSA, DAD1, MFN2, SZRD1, DSTN, SUMF2, MYC, RAB1B, CCT7, HNRNPA2B1, ACTG1, H3-3B, PTGES3, TMEM50A, MCM5, EIF2AK2, SH3GL1, RPS2, LRRC59, SUMO2, CSE1L, GNG12, SRRM2, EIF3C,
BAG3, NSF, PPP1CA, SRSF6, RPL8, MINK1, TEX261, EIF3I, YWHAE, ABCF2, CAP1, TSPYL1, HAT1, PHB1, LRPPRC, HNRNPU, NPLOC4, PFAS, STIP1, PCCB, RRM1, GNB2, PSMD2, SON, DHRS2,
TUBA1B, PRDX1, CBX6, KLHDC3, XAB2, LY6E, RNF138, KIAA0930, SLC25A3, MAPK1, ARPC1A, RUVBL2, LDHA, CEP55, UBA1, COPA, GRINA, ATP5PB, H1-10, POLD2, RPS28, MVP, HMGA1, AP2B1, DOT1L,
ARL5A, MTDH, SEPTIN6, CAPRIN1, LIMA1, ACTR2, MAZ, EFTUD2, MT-CYB, ACTR1A, XPO6, APEX1, CS, CANT1, MAPKAPK3, SLC25A5, HNRNPC, GRB2, FKBP1A, DDT, MOSPD1, BAZ2A, NQO1, EID1, SERBP1,
FKBP8, LAPTM4B, API5, SNU13, MET, WDR1, MSN, IDI1, EIF3B, IMPDH1, PFN1, EEF2, AP2M1, KRTAP2-3, HSP90B1, ITPR3, POLR1A, PSME3, KPNA2, ARHGEF12, CYRIB, EIF5A, RPS5, EFR3A, PKM,
ATXN7L3B, MTUS1, AP1B1, JUP, JPT1, ATG9A, OAT, CTNNB1, CYCS, MYL12B, HSPB1, H3-3A, CLUH, NGRN, ALDOA, CHTF8, TPI1, CCT5, SLC6A8, FLNC, FLNA, HNRNPF, TRAF7, COTL1, COPS3,
OAZ1, ENO1, NUP93, PABIR2, VKORC1, HDLBP, SLC25A23, GLG1, UBE2V1, LSR, CYFIP1, PPIA, HNRNPA0, EGR1, SNRNP200, CHCHD2, SGTA, PPM1G, PTPRA, PA2G4, SNRPB, CLPTM1, GCN1, PPA1, RPS10,
EIF4G1, PRRC2A, TMBIM6, ATP2A2, HSPA8, SUMO1, RPLP1, MYO1E, SCRIB, TMEM167A, PGAM4, TCP1, MDH1, NELFCD, EI24, CDC25B, CAVIN1, AP2S1, LARS1, TUBB4B, TRIM28, ARPC2, EIF4EBP2, PEBP1, CTSD,
CTSA, PDCD4, B2M, EIF3H, TUBA4A, MT-CO2, LANCL1, TM9SF2, NUP155, SQSTM1, LTA4H, BLTP2, AP1G1, RMRP, XPO1, APP, KIF2C, TALDO1, NRBP1, DIAPH1, DHX40, ZNFX1, CTSB, MT-ND5
